CPC012 PC3 6H-BRD-A61858259-10.0
Homo sapiens, Enrichr library LINCS L1000 Chem Pert

Set type: genes differentially expressed after treatment with a drug or compound
Resource: https://clue.io/

Up-regulated or higher (34):
- ADAMTS2 (ADAM metallopeptidase with thrombospondin type 1 motif 2)
- ATG12 (autophagy related 12)
- BABAM2 (BRISC and BRCA1 A complex member 2)
- BET1 (Bet1 golgi vesicular membrane trafficking protein)
- BLNK (B cell linker)
- BLOC1S1 (biogenesis of lysosomal organelles complex 1 subunit 1)
- CD4 (CD4 molecule)
- CD6 (CD6 molecule)
- CDK1 (cyclin dependent kinase 1)
- CDK10 (cyclin dependent kinase 10)
- CEP57 (centrosomal protein 57)
- CLCNKB (chloride voltage-gated channel Kb)
- CYP4A11 (cytochrome P450 family 4 subfamily A member 11)
- ECEL1 (endothelin converting enzyme like 1)
- GALNT1 (polypeptide N-acetylgalactosaminyltransferase 1)
- GAR1 (GAR1 ribonucleoprotein)
- GDPD5 (glycerophosphodiester phosphodiesterase domain containing 5)
- GPAA1 (glycosylphosphatidylinositol anchor attachment 1)
- HESX1 (HESX homeobox 1)
- IDUA (alpha-L-iduronidase)
- KAZALD1 (Kazal type serine peptidase inhibitor domain 1)
- LCOR (ligand dependent nuclear receptor corepressor)
- LPAL2 (lipoprotein(a) like 2 (pseudogene))
- MELK (maternal embryonic leucine zipper kinase)
- NXT1 (nuclear transport factor 2 like export factor 1)
- PMP22 (peripheral myelin protein 22)
- POLR1HASP (POLR1H antisense, pseudogene)
- RC3H2 (ring finger and CCCH-type domains 2)
- SGF29 (SAGA complex associated factor 29)
- SMNDC1 (survival motor neuron domain containing 1)
- YJU2 (YJU2 splicing factor homolog)
- ZNF287 (zinc finger protein 287)
- ZNF839 (zinc finger protein 839)
- ZNF84 (zinc finger protein 84)

Down-regulated or lower (30):
- IMPDH1 (inosine monophosphate dehydrogenase 1)
- PKLR (pyruvate kinase L/R)
- OPRPN (opiorphin prepropeptide)
- PNMA2 (PNMA family member 2)
- RECK (reversion inducing cysteine rich protein with kazal motifs)
- NUDT21 (nudix hydrolase 21)
- PLXNA1 (plexin A1)
- SERPINB3 (serpin family B member 3)
- APMAP (adipocyte plasma membrane associated protein)
- NFKBIE (NFKB inhibitor epsilon)
- RGS5 (regulator of G protein signaling 5)
- EDA2R (ectodysplasin A2 receptor)
- CDC14B (cell division cycle 14B)
- TCFL5 (transcription factor like 5)
- RPL18 (ribosomal protein L18)
- IER3IP1 (immediate early response 3 interacting protein 1)
- HLA-DRA (major histocompatibility complex, class II, DR alpha)
- MAGI1 (membrane associated guanylate kinase, WW and PDZ domain containing 1)
- CLOCK (clock circadian regulator)
- NR0B1 (nuclear receptor subfamily 0 group B member 1)
- MYG1 (MYG1 exonuclease)
- WASHC3 (WASH complex subunit 3)
- SSTR3 (somatostatin receptor 3)
- KRT31 (keratin 31)
- LETM1 (leucine zipper and EF-hand containing transmembrane protein 1)
- SMYD3 (SET and MYND domain containing 3)
- PPIA (peptidylprolyl isomerase A)
- BIRC3 (baculoviral IAP repeat containing 3)
- NR0B2 (nuclear receptor subfamily 0 group B member 2)
- AKAP13 (A-kinase anchoring protein 13)
